Organism: Homo sapiens
Source: Enrichr library L1000 Kinase and GPCR Perturbations
Set type: genes differentially expressed after knockdown, knockout, mutation or overexpression of the named gene
Resource: https://clue.io/

Up-regulated or higher (300):
AAK1, ABCA2, ABCF1, ABCG4, ACBD4, ACHE, ACKR5, ACR, ADCY10, ADRA1B, AGR2, AMIGO2, AMOTL2, AP5S1, AQP7, ARHGAP15, ASTE1, ATN1, ATP2B3, ATP2C2, ATP5F1A, BBC3, BCAN, BICD1, BICRA,
BTN2A2, BTNL3, C1orf159, C2orf42, CACNA1I, CAPN2, CASP3, CCDC134, CCDC40, CCDC71, CCN1, CD209, CD28, CDK1, CDS1, CEND1, CEP104, CEP76, CHERP, CHRD, CHRNA10, CHRNA4, CHRNA6, CLCN2, CNNM3,
CNNM4, CSNK2A1, CTDSPL, CUL9, CYLC1, DDX60, DGKE, DHDDS, DHRS7B, DHX57, DLG3, DMPK, DMWD, DNAI7, DNAJC16, DNMT3L, DPF1, DTX2, DYNC2LI1, E2F4, EFHC2, EFR3B, ELAC1, ENGASE, ENOX2,
ENTPD5, EPHB2, EPN1, ERC1, ESF1, EWSR1, EXTL3, FAM149A, FAS, FAXDC2, FGD1, FGF17, FKBP1A, FKRP, FLJ20712, FOXD2, FOXM1, FRS3, FUT6, GADD45A, GAL3ST4, GBX1, GCGR, GDF2, GDNF,
GEMIN2, GFER, GGTLC2, GHITM, GJC2, GJD2, GLRA1, GNL3LP1, GOLGA2, GOSR1, GPR137, GPR45, GPRIN2, GRAMD1C, GRM7, GSG1, GUCY1A2, H2AX, H2BC11, HBEGF, HERC6, HES2, HHAT, HMGN5, HOXC11,
HOXD9, HS3ST1, IDH3B, IDH3G, IFT22, IGF1R, IGHA1, IKZF4, INHA, INTS9, IQCK, IQGAP2, IQSEC3, JRK, KATNBL1, KCNA10, KCNC4, KDM4D, KDSR, KHDC4, KIAA0319, KLHL25, KLK13, KLK15, KRIT1,
KRT23, KRT84, LCAT, LGALS9, LHCGR, LIMS3, LOC100130331, LOC399491, LOC646934, LPL, LRCH4, LRRC14, LYPLA2P1, MAP3K13, MASP1, MBL1P, MECP2, MGAT3, MMP25, MOSPD2, MTUS2, MVB12B, MYL10, NCAPD2, NCAPH2,
NEU2, NPFFR1, NR3C2, NR4A1, NRXN1, OGFR, ORC1, OVOL2, PADI1, PAFAH1B1, PBRM1, PCCB, PCDHA2, PCSK6, PCSK7, PDCD1LG2, PGK2, PGP, PHLDB1, PHLPP1, PHLPP2, PIDD1, PLCH1, PLK3, PLOD3,
POLR3K, POU6F1, PPP2CB, PPY2P, PROC, PROZ, PRPF18, PTAFR, PVRIG, QTMAN, RAB11FIP3, RAD51B, RBMXL2, RCL1, RECQL5, RGS12, RGS9, RHOBTB2, RIBC2, RNF8, ROBO4, RPN1, RPS15, RXRB, SACK1E,
SCN2B, SERPINB13, SFI1, SHB, SHCBP1L, SHFL, SHMT1, SIRPA, SLC1A4, SLC38A1, SLC4A8, SLC6A11, SMAD1, SMARCD1, SMIM14, SORBS3, SP110, SPDEF, SPHK2, SPTBN2, SRPK2, SRSF4, STAG3L1, SULT4A1, SUPT6H,
SYDE1, TAF1C, TBCD, TCOF1, TEX15, TFAP4, TJAP1, TLR3, TLX1, TMEM254, TMEM40, TNFAIP3, TNFRSF14, TNFRSF25, TOP3A, TRAF2, TRD, TRIM3, TRMO, TSPAN2, TSSK1B, TTC38, TTLL3, TYRO3, UBOX5,
UBXN8, UCP3, USP53, UTF1, VPS50, VRK3, VSX1, WNK1, WRAP73, YARS2, YIPF6, YY2, ZBBX, ZCWPW1, ZFHX2, ZFP36L1, ZHX3, ZKSCAN5, ZNF133, ZNF280B, ZNF282, ZNF384, ZNF671, ZNF771, ZNF862

Down-regulated or lower (300):
CCDC186, TMEM238L, TRMT61B, RPLP0, TLE3, KPNA5, OR3A1, TRAK2, UBA3, IFNA21, RPS10, RPS29, RBM12B-AS1, HLA-DOA, NR2C2, GPR31, FBXO24, RPS24, RREB1, LARP7, ZNF391, BORA, ZNF254, LRRC42, NKX6-1,
MC1R, KRTAP5-9, HABP4, RPS23, MCHR1, MYT1, CENPO, TTLL5, HS3ST3B1, CLUL1, NKAIN1, CRYBB2P1, H4C6, DLX4, LIMD1, TPP2, AFF4, DBT, TAS2R14, NDST4, ZNF10, PHC3, SFSWAP, JPH2, KLF12,
ESS2, FASTKD2, IL12RB1, PDE12, DDAH1, JMJD4, DOC2A, WDR55, ACAP2, BLTP3B, DICER1, FLJ21369, MIR600HG, NACA2, RPL7A, PRO2964, WNT8B, SRPX2, NAGLU, MYCNOS, N4BP2L1, OTUB2, GP5, TPT1, LIM2,
RPS6, NBR2, DPP3, CDC25C, NIPBL, AFF3, N4BP2L2-IT2, LOC100507164, SCLY, VPS8, NDUFA5, ITPK1, EIF2B4, PPP1R14B, PDS5B, KCNK13, ERBB3, RNF185, ALK, RPL9, KLHL29, EXOG, TEX41, KRTAP1-3, TERF2IP,
SMARCA1, PPIA, HOOK2, CHAT, GALK1, AMBN, PPIL2, UCHL3, ZMYM5, DCP1A, TUT4, AKIRIN2-AS1, NPHS1, WASHC3, ACTR1B, RDH8, RPL23A, NOP14-AS1, TBCE, PFDN6, NFKBIB, COQ4, MGAT5, ARHGEF2, EEF1A1,
DDR1-DT, DMP1, ILF2, SCAND2P, HTR1F, TNK1, PHF20L1, CDC16, TECTA, GRIK3, GTF3C5, GPR4, XCR1, RPL41, PLEKHH3, HHIPL2, PSG11, BFSP1, FBXL18, RPS14, KNTC1, TAAR3P, GMPS, TBR1, H2BC15,
SLC6A2, FEV, CRYGA, ZSCAN12, STK4, INTS3, RPL32, ZNF205-AS1, LOC79015, CAMKMT, NOL10, GNAT3, SPACA1, ANP32A-IT1, USH2A, CBL, GGPS1, DIAPH2-AS1, ATF2, ZNF613, DKFZP434C153, GCNT2, NSD1, NDUFAF5, QPCTL,
KIF24, DCHS2, ENOPH1, CYP2U1, SPTBN4, ATP4B, USP49, ZNF221, KLF8, RPS28, GPR68, BCAT2, SEL1L, QSER1, CNTNAP3B, C3orf36, GABRB3, TBX19, AVEN, OTUD4, DDX49, TDRD3, WRNIP1, CPAP, PAIP1,
CHRNB4, OTUD7B, GNAT1, PRKACG, HOXA2, RAVER2, MTMR12, SOX1, LCT, ZNF484, PDPR, JAK3, RPS3A, CDC42EP2, ADAM18, CRABP2, DHPS, PREX2, PLEKHM1, RNF6, CIITA, DCAF1, SBNO1, TRPC7, PCIF1,
IPO5, C9ORF38, NOX3, ZNF614, OR2W1, LAMTOR2, DNM2, KCNA2, RPS18, TAPT1, PYCR1, SEC24D, OCM2, NFKB2, PTBP3, ZNF222, FLAD1, DIS3, SLC4A5, RXFP3, RGR, ZNF335, PCNX2, CASP8, CDK13,
TRIM48, KIR3DX1, UPF3A, BCL2L10, CTAGE11P, GCN1, LRAT, SMYD5, STAMBPL1, TNFRSF1A, ZNF506, MKRN3, SLC5A6, OR10C1, PGM3, DHRS12, PPARD, ELK4, CDC14A, SPTLC2, CPSF6, CGGBP1, XRCC6, NADSYN1, HCG4,
RUNX2, EMC9, PBOV1, ZC4H2, GABRG3, SERGEF, FGF21, GNRHR, BUB1, ERC2-IT1, LCOR, TNKS, PTENP1, SNRPN, PHF14, INSRR, XPO4, EPB41L5, RUNX1, H4C8, YIF1B, INO80B, VENTXP1, MRPS18C, MNMIP1

Set: STK17A knockdown 96h HCC515
